A549 ANACARDIC ACID 100NM 24H
Homo sapiens, Enrichr library Sciplex Drug Perturbation Signatures 2025

Set type: genes differentially expressed after treatment with a drug or compound
Resource: https://jaspar.elixir.no/

Up-regulated or higher (499):
ANK1, ENSA, AFG2A, KNL1, NRIP1, GPX2, LAMP2, TNS3, RRBP1, TMCC1, PIAS2, KPNB1, CDR2, RAD21, RNF19A, SERBP1, HPRT1, RAB10, CBX5, LOXL2, UTP14C, ADAM10, CAMK2N1, CAVIN1, TPGS2,
AP2S1, CLDN2, RANBP17, MVP, RACK1, DNAJA1, KIF2C, KLHDC10, PPM1H, SH3BGRL, PNPT1, TLN1, TAOK1, KLHDC4, OSBPL10, ST6GAL1, DGKG, HEATR5A, VPS4B, ZNF532, CALM1, ZBTB44, TRIM44, FOXK2, SDC1,
PDE10A, ATG7, UPF1, UGDH, RTN3, SANBR, SLC38A10, PPP6R1, KDSR, RHOBTB1, WIPF2, SMYD3, MNX1, POLK, ZNRF3, SEMA3C, NUCKS1, KRT18, VEZT, CALU, SLC7A11, HSPH1, RDH10, ITGB4, RC3H1,
DAG1, ATP2B1, CNNM1, SLC35F3, RPL23, NAMPT, MARK3, MKI67, UBL4A, TNFSF15, RANBP10, MIA2, POLA1, FADS2, TRIM66, HP1BP3, SEC61A1, NDUFS8, ANTKMT, NCAPG2, RNF13, PRKCI, PHF12, NIPSNAP2, APLP2,
ABCC2, STT3B, ZNF397, RPL18A, GNE, TOP2A, POTEF, LANCL1, MTDH, TENT2, AKR1C3, RPS9, ABCC1, RRM2, PARG, DST, B4GALT5, SNX5, PPP2R1A, PKM, DTNB, ZNF407, ZNF791, MPG, SIMC1,
RBMS1, CPEB4, TUBA1A, SEMA4B, ASAH1, TOMM20, PRR12, PRG2, FTH1, NPRL3, CLIP2, RPTOR, DEPDC5, MLEC, MGA, ELOVL5, MAP4K4, NUP205, NFATC3, TRAPPC9, EXOC4, ITM2B, AGR2, DIAPH1, ARPC2,
NMRAL1, NETO2, COL5A2, RPL12, ZRANB3, RACGAP1, YIF1B, SLCO3A1, ATP2C1, NDUFAF6, ZC3H14, LHFPL2, SELENOF, MAP3K11, BCAS3, CDKL5, MPDU1, TULP3, GULP1, MBD5, TGOLN2, SLC39A7, NCOA2, GCLM, R3HCC1L,
FAM234A, GTF3C2, PHACTR2, FAM13B, SPECC1, TRIM16, ALMS1, SNX12, CHORDC1, CEACAM6, TNFSF9, RPLP2, ARB2A, MAP7, AREG, TRAM1, CHCHD3, RNF38, LAPTM4B, FAM107B, ZKSCAN1, AZIN2, PRKRIP1, LIN9, PRKAR1B,
NAF1, ABTB3, TSC2, PRPF40A, ACYP2, JMJD1C, CAMK2D, TANGO6, KIF13A, BUB1, HDLBP, PRRC2B, SHTN1, CPNE4, FTO, LRP5, PPP1R9A, ALDH3A1, RPS6KA3, SOAT1, RBM26, SLC23A1, ITGA6, NCOR2, LSR,
RUVBL2, RPL23A, WDR70, RPL37A, KIAA1958, LAMA5, LSG1, TAX1BP1, CCT3, AKR1B10, LPP, GCNT2, RPS2, FOXN2, WAC, PPP6R2, KTN1, TEAD4, COA1, TTK, CTSA, GSE1, TRAK1, TAPBP, CNTN1,
SPG21, MYL6, TRIOBP, ELF3, EHD2, MGME1, EARS2, USP39, SLC2A13, NDUFS1, ATP5MF, RPL32, VPS54, ZCCHC7, PDE7B, PLAGL1, ENTPD5, MICU1, SIPA1L3, GALM, NQO1, SPTBN1, RHOT1, RASEF, CACNA2D1,
IFI35, CENPF, SDCCAG8, TCIRG1, NUP62, GPAA1, RPS19, PSMA7, FOXM1, MOSMO, HECTD4, FAM168A, EIF5B, POU2F1, KNTC1, AHNAK2, MUC5AC, DDX17, DEGS1, CCDC88A, CLSTN1, SFTPA2, KIF14, RPS17, DLG5,
UBE2D3, ACOT9, LEMD2, MAGI3, USP37, IFI6, TPI1, FDFT1, URI1, PTPRD, ZNF780B, GALNT2, HIF1A, ASAP1, ZNF668, PVR, MIS18BP1, EIF3K, PPHLN1, IP6K2, DSTN, HOMER2, PA2G4, TMPO, MRTFA,
IGFBP3, ANXA1, AFMID, CDCA4, ALDH1A1, E4F1, RFX3, RGS3, NOVA1, EIF4G3, SMC4, LGMN, ADAM9, SLC1A5, LARP1, PHGDH, UBE4B, CEMIP, KGD4, COMMD1, EIPR1, ZWILCH, MAGOHB, ZC3H4, CNIH1,
CREBBP, SKIC3, SACK1H, TTLL10, ITFG1, KRT8, TAF15, RPLP1, ADI1, RPL4, TLK2, TASP1, MPP3, PTPN6, RAD9A, MUSK, BCL7C, PSMD2, PAIP1, MTHFD1, SLC3A2, TNRC6A, TBL1XR1, KRT7, DDB2,
TOB1, YWHAB, CMPK1, HEATR5B, UBA2, PARP4, UBASH3B, RPS5, AKR1C1, CST3, ENO1, SLC35F6, RBM41, MELK, GYS1, UBE2G2, CKAP4, CDK5RAP2, DCAF7, NAA15, LDAH, SLC12A2, SGCD, SLC25A1, NDUFAF5,
HNRNPR, SYT1, GIGYF2, DDX52, EMC8, MMS22L, PIGK, PCSK6, GHDC, KDELR1, ZNF461, MRPL13, VCP, EIF6, TDG, NOL10, TGIF1, ACTN4, DEPDC4, HPCAL1, ZFAND6, SOX4, EEF2, DYM, EIF4G1,
EIF3M, GAPDH, CCDC47, PLEC, S100A4, TBC1D14, ARHGAP11B, PPIB, NUSAP1, TUBD1, TMEM181, CEMIP2, FAABTP, KPNA6, MSI2, VPS13A, SZRD1, PGRMC2, EZR, DNAJC10, YLPM1, ARHGAP42, THOC2, SCAP, PSMC4,
AOPEP, GALNT1, MZT2B, NRDC, ARHGDIA, DDRGK1, SF3B2, WDR83OS, LARGE1, R3HDM2, COL4A5, EMC3, DIS3L, SRSF4, NT5C3A, GALNT14, HNRNPD, IQGAP2, COG7, SFT2D2, RPL19, SLC25A2, UEVLD, TAF2, DLGAP3,
TSPAN14, PIP5K1A, MYO1E, APRT, NECTIN3, PMS2, SLX4IP, U2SURP, FMN1, RNF213, SETBP1, DEPDC1B, TOM1L1, PCM1, RNF111, CTSL, ATM, UTRN, SREBF1, ZFHX3, DMTN, ECE1, CEP152, MIB1

Down-regulated or lower (500):
CBFA2T2, MCM7, RICTOR, SKIL, PALLD, PKN2, WDFY3, RNF220, TTC28, CPLANE1, TTC3, SEC63, PTPRJ, RHPN2, UBAP2L, TXNRD1, RALGPS2, THRAP3, HUWE1, VCAN, GRB2, ZBTB11, COQ10B, ERMP1, SSH2,
PRKCE, CTNNA1, CCDC138, BRAF, ETNK1, SLC35B4, USP34, ZDHHC21, SMIM44, DLGAP5, MLLT3, NT5DC1, RPS3, MAN2C1, MSRB3, RALGAPA1, ZMIZ1, GDNF, GABRB3, XPNPEP3, CDK17, BIRC6, AGAP1, PTPRM, EHBP1,
SYNRG, PREPL, RPS8, GBE1, CNKSR3, THSD7A, GPRIN3, HS2ST1, PER2, CLIP1, CTBP2, NLN, INO80E, TMBIM6, STK39, UBE2I, CLASP2, PAN3, RAB3GAP2, BPTF, PPP2R5E, NOP58, NALF1, MEGF9, AP2B1,
SLC25A43, MYO18A, HIPK2, RPRD2, PYGB, ANKRD30A, CTTN, ASAP2, PTPRG, PCCA, INPP4A, LATS1, N4BP2L2, SCAPER, MPRIP, EGFR, EIF2AK2, TTC17, EIF2S3, COASY, LRBA, ARHGEF28, PTPN12, GNAQ, URB1,
PDXDC1, HSPB1, UBE3C, CTSD, KHDC4, DDX56, PPP1CA, PACS1, ADD2, ABCC3, CDC42BPA, SND1, RBM39, FAM120B, TMEM120B, MLXIP, AHCYL2, PABPC1, PCBP2, NCKAP1, ETF1, COP1, SLC20A2, ZFYVE9, NBEA,
RPN1, GLG1, SETD5, SIPA1L1, TRAPPC1, ASXL1, LIMD1, PLD5, UBR5, ZNF251, DPP9, FAT1, TACC1, KLHL15, HADHB, ERN1, IGFBP4, ANXA11, CNPY2, LRRFIP1, EXOC6B, B4GALT1, DNAJC16, NECTIN2, MUC5B,
TM4SF4, RORA, AKT3, USP36, LRPPRC, FLVCR1, SLC39A11, SEC23A, PTEN, LRIG3, BAZ2B, TRIP12, MED13, TAF1D, TNKS, FASN, PCDH9, POLR2A, AMOTL1, ATRX, RAB11FIP3, RNF43, CA12, CEBPZOS, VSIG10,
PIGL, TERF1, SH3PXD2A, PTPN3, KDM4C, UBXN4, NAA25, EPS8, HNRNPUL1, TEAD1, NFAT5, ADAMTS10, RPAP2, PPP1R13B, RCC2, SPIDR, DIP2C, PHLPP1, PRKD2, RBM47, APOO, MYDGF, AFF1, HACD1, UBE2K,
PAPSS2, RAB31, BMPR2, TOR1AIP1, XRN2, TAOK3, CYRIB, CCND1, STAT3, SHANK2, ACTG1, ACTR3, MAPK1IP1L, APP, ANAPC1, BMPR1B, CACNA1D, AFF4, PTPRK, TOGARAM1, MACROD2, GOLGA4, DCTN4, EHMT1, ATP5MC2,
VPS13D, TJP1, EML4, RIN3, MAP2K1, NUP133, ICE2, GEN1, GDI2, EEA1, MLPH, ANXA2, SH3D19, DSCAML1, ABCC4, ABI2, MAP1B, PDE7A, SPAG9, RPS11, PPP1R12A, DNAAF9, GNG12, RNF103-CHMP3, KANTR,
IGF1R, SMURF2, DOCK5, ATP2A2, DNMBP, PTGR1, MAP3K14, CCDC57, RPS6, ABR, USP53, COPA, DYNC1H1, RPS20, ELAVL1, PAPPA, BAIAP2L1, AKAP13, YIPF4, IGSF11, IMMP2L, IKBKB, KMT5B, PHYKPL, SEC24D,
C2CD5, MTCL1, GPRC5A, TNPO1, PPP1R21, PDLIM5, SMG7, IPO9, MGST3, MCU, MYO1D, ACVR1, ABCD3, RBFOX3, EEF1D, CMSS1, PLA2R1, YBX3, RPL7A, LGR4, GLYR1, ANKRD17, ABTB2, RTN4, RPL5,
RBM20, YWHAE, FNDC3A, TMED10, PSD3, MTUS1, BRD4, GALK2, PTGS2, ARID2, RRAS2, METTL9, SCAF8, NBEAL1, TFCP2, TCF25, BCL2L1, PFKFB3, THRB, SCMH1, ENOSF1, CNTNAP3B, SRP72, NRG1, G3BP2,
PLEKHH2, PDIA5, FMNL2, SLMAP, ERBIN, LARP4, KIF21A, PTPRF, WDR44, RFX7, DDX42, STK32B, FOXP1, RPAP3, ASCC3, VIM, CLMN, UNK, ANKRD28, JDP2, EP400, SYAP1, USP32, PUM2, TBC1D8,
PRKAG1, DUSP5, FANCL, LGALS8, NMT1, ALCAM, ELF2, SOCS5, ZMYM4, RPL36A, TESC, OPHN1, CSGALNACT1, ARMH3, ZNF592, HAT1, AGPAT5, HNRNPM, FN1, PSME4, CYP20A1, GMDS, ACLY, RHOBTB3, FGB,
SLC38A2, STOX2, PILRB, FCGBP, MYO19, GRB10, LARP1B, SIK3, MKLN1, CALD1, ABHD3, BABAM2, TRIP11, ACTR2, HIP1, KIDINS220, MAP4K3, IL13RA1, ZZEF1, MED13L, GOLM1, KDM5A, METAP2, TPR, SLC4A7,
DCDC2, HGD, KANSL1, SP3, GRAMD1A, SOS1, EIF3A, FGG, TGFBI, MICAL2, ZNF609, PPP4R1, MAML3, PMEPA1, ZSWIM5, CMIP, NCEH1, SUCLG2, UBXN2A, NCOR1, SMAD3, CKAP5, NUP155, MORF4L1, WWOX,
GLS2, ZNF638, CHKA, SLC22A3, PM20D1, RIN2, ZFR, ANAPC5, SETX, CRIM1, RPS14, NPAS2, AATF, RFWD3, CRK, AKAP12, NSMCE2, SH3KBP1, MYOF, SERGEF, RBPMS, BLTP2, NFIA, SQSTM1, CAPNS1,
ZZZ3, TLN2, TRA2A, SPATA7, NR6A1, RPS16, PLIN3, SLC45A4, ALPK1, KRT81, NPM1, ACBD6, KDM2A, VPS53, OSMR, PIBF1, NR1D2, PDE4D, SLC38A1, LPGAT1, UIMC1, PDS5A, RIOK3, DEK, RSL24D1,
ARHGAP5, UMPS, RAB1A, FNDC3B, WDR26, ETFA, TBC1D5, WWC2, CADM2, PLEKHA5, GCLC, DCTN2, DAPK1, GRAMD1B, CRY1, ARHGAP26, TVP23B, DOCK1, ZMYND8, MGLL, DCUN1D4, NINL, IL6ST, PAK4, RAB21
